Calcitriol-0.04 mg/kg in CMC-Rat-Heart-3d
Rattus norvegicus, Enrichr library DrugMatrix

Set type: genes differentially expressed in rat or human cells and tissues after a compound
Resource: https://ntp.niehs.nih.gov/drugmatrix/

Up-regulated or higher (276):
Vps51, Gpnmb, Aif1, Hspb6, Hspa5, Sf3b2, Plat, Cavin3, Pdlim1, Cxcl9, Ddx6, Resf1, Cotl1, Nsun2, LOC100910973, Gspt1, Stard7, Dlc1, Rnf114, Atp5mc1, Ifit3, Canx, Pnpla2, Ube2l6, Palm2akap2,
Serp1, Trim28, Rhot1, Adamts9, Atp5mc3, Psma5, Etf1, Glul, Mgp, Ddi2, Tyrobp, Apoo, Sema6b, Eif2s1, Apol9a, C1qb, Cd36, Mgat3, Hmox1, Rpl39, Slc25a4, Itga7, Hadhb, Hand1, Glod5,
Cebpd, Adora3, Banf1, Tnfrsf12a, Ube2b, Cryab, Id3, Adam15, S100b, Wbp2, Dapk1, Samd9, Postn, Ivns1abp, Slc7a9, Tmem50a, Lcp1, Eif4ebp1, Ubr4, C1qa, Usp2, Vamp5, Hipk1, Lgals3, Eef1b2,
Stat1, S100a4, Oxr1, Cast, Mmp2, Ccnt2, Zfp36l1, Fbl, Xirp1, Psmd2, Ctss, Cdc42, RGD1563521, Cpeb4, Oas1k, Slc25a30, Irf9, Serping1, Fgl2, Csrp3, Rgs2, Tnc, Napa, Lyz2, Dst,
Uso1, Bach1, Adprs, Lcn2, Hspb8, Sdhb, Rrp7a, Psma6, Atp6ap2, Npm1, Xdh, Inhbe, Sec11a, Cd14, Tgm2, Shisa5, Ddx27, C1qc, Nedd4, Kcna2, Ramp2, Cnp, Tubb4b, Ifit2, Tpm4,
Rhoc, Cyp4b1, Psmd4, Stat2, Ube2z, Emc3, Anp32e, Cdk11bl1, Psme1, Osbpl9, Mypn, Pde4dip, Chst10, Rpl23, Penk, Il6st, Psma1, Pgap6, Helz2, Dab2ip, Rps11, Vmp1, Zfp36l2, S100a9, Popdc2,
Tsc22d4, Psmb9, Gbe1, Btf3, Pdlim5, Parm1, Bag3, Qki, Smad5, Col4a1, Tln2, Hmga2, Pecr, Hprt1, Wbp1l, Tmem252, Lamp1, Txn1, Irf7, Dusp7, Psme2, Fam162a, Fkbp1a, Cdkn1a, Srsf5,
Acsl4, Jup, C2, Thada, Snx3, Psmd6, Slpi, Pabir1, Mgst1, Gadd45a, Map2k1, Spsb1, Rai14, Med1, Txnip, Ccdc47, Usp18, Atp6v0b, Fam107a, Atp5f1a, Fcnb, Tcp1, Zfp36, Faap24, Psmd3,
Cpne3, Rab11a, Tsc22d1, Scn4a, Carhsp1, Cfl1, Nlgn2, Clu, Ccng1, Btg2, Cd63, Ppp2ca, Enpp3, Nudt4, Lgals3bp, Plpp3, Acss2, Cpd, LOC120101643, Plac8, Gda, Nol3, Capg, Lsp1, Eif4a1,
Itgb1, Tacr1, Pdia3, Brd2, Id1, Pts, Lrp1, Rps19, Rock2, Pcbp1, Cxcl11, Retsat, Acaa2, LOC690109, Sert1, Rrad, Ppfibp1, Eif5, Adamts1, Rexo2, Fos, P4hb, Clcn1, Sft2d1, Cxcl16,
Lmcd1, Rps8, Clpx, Tns1, Stat3, Psmb10, Fhl1, Pnp, Cxcl10, Ccl6, Bzw1, Dnajb9, Fcf1, Cd53, Adprhl1, Lrg1, Spp1, Dusp2, Tmed10, Cisd1, Clic2, Pdk4, Snw1, Gbp2, Ugdh,
Ccl2

Down-regulated or lower (324):
Acadl, Acads, Acat1, Acot13, Acsl1, Acta1, Actn2, Acy1, Adamtsl4, Akr1b1, Akt1, Alas1, Alas2, Aldh6a1, Alkbh3, Anapc5, Apln, Apoe, Arhgap21, Arid2, Arl2bp, Arl6ip5, Arl8b, Atp5f1c, Atp5f1d,
Atp5mc2, Atp5mf, Atp5pb, Atp5po, Babam2, Bckdhb, Bola3, Bpgm, Bpnt1, Bri3, Bsg, C20h6orf136, C7h8orf82, Ca14, Ca3, Calm2, Casq1, Casq2, Cav1, Cavin2, Ccdc141, Ccn3, Ccni, Cd74, Cdadc1,
Chchd3, Chpt1, Churc1, Cidea, Cisd3, Ckm, Cmbl, Cnn1, Coa5, Cog2, Col14a1, Col4a5, Cops6, Cops9, Coq3, Coq5, Coq7, Cox10, Cox5a, Cox7b, Cox8b, Crat, Cs, Csrp1, Ctnnal1,
Cyb5a, Cycs, Ddit4l, Dhdds, Dhrs11, Dhrs7c, Dlat, Dmac1, Dnaja2, Dnajc15, Dnpep, Doc2g, Dsp, Dstn, Dusp3, Dyrk2, Eci3, Efnb3, Efr3a, Egln3, Ehd2, Ehd4, Eif4g2, Eln, Ezr,
Fabp4, Fahd2a, Fblim1, Fbln5, Fbxw5, Fhl2, Fitm1, Flna, Fmc1, Fundc1, Fuom, G0s2, Gadd45gip1, Gask1b, Gclm, Gmpr, Gpx3, Gstp1, Guk1, Hacd1, Hadh, Hcfc1r1, Hhatl, Hopx, Hrc,
Hspa8, Hspb3, Hspe1, Htra3, Ibsp, Idh3a, Idh3g, Igfbp5, Inha, Inpp5a, Isca1, Itgb1bp2, Ivd, Kdelr1, Kgd4, Khk, Kmt2b, Kmt5a, Lamtor2, Laptm4b, Ldb3, Ldha, Ldhal1, Lgals1, Lmod2,
LOC100125365, LOC100910558, Lrpprc, Lrrc4b, Lsm5, Ltap1, Ltbp4, Luc7l2, Lum, Lynx1, Macrod1, Mavs, Mccc1, Mcee, Mcrip2, Mdh1, Mdh2, Mfap5, Mfn2, Micos10, Mif, Miga2, Mlip, Mmp15, Mpc1,
Mpst, Mrfap1, Mrpl11, Mrpl16, Mrpl18, Mrpl30, Mrpl45, Mrps16, Mrps23, Mrps24, Mrps30, Mrps35, Mrps9, Msl3, Myadm, Mybpc3, Myh11, Myl3, Mylk3, Nap1l4, Ndufa10l1, Ndufa3, Ndufa5, Ndufaf3, Ndufaf8,
Ndufb10, Ndufb5, Ndufb7, Ndufb8, Ndufs6, Ndufs7, Ndufv2, Nexn, Nid2, Nme2, Nnt, Nr0b2, Nrep, Ola1, Pacc1, Pacsin2, Pcca, Pdlim3, Pgk1, Pgm2, Pgp, Phldb1, Phospho1, Phpt1, Pitpnb,
Pklr, Pla2g5, Polr2f, Popdc1, Ppif, Ppp1r14c, Ppp1r3c, Prdx2, Prkar1a, Prph, Rab3a, Rack1, Rangrf, Rbpms, Rcan2, RGD1564906, Rnasek, Rpl12, Rpl32, Rpl6, Rps17, Rps6, Rpsa, Rtl8a, Rtn2,
Scn7a, Sdhd, Selenbp1, Selenop, Septin4, Sh3bgr, Slain2, Slc12a7, Slc25a20, Slc25a3, Slc2a4, Slc35f5, Slc4a3, Sln, Smarcd3, Smim7, Smpd1, Snrnp27, Sorbs1, Sparc, Sparcl1, Spink8, Spop, St3gal5, Sub1,
Sulf2, Sypl1, Tagln, Tfrc, Tgfb3, Tigar, Timm10, Timm13, Timm17a, Timm21, Tle5, Tmcc2, Tmem126a, Tmem14c, Tmem38a, Tmem65, Tmod1, Tnni3, Tnni3k, Tpm1, Tpm2, Tppp3, Trak1, Trak2, Trappc2l,
Trim35, Trim63, Tsen34, Tspan3, Ucp1, Ugp2, Unc119, Uqcc1, Uqcc2, Uqcrc2, Uqcrh, Urod, Vdac3, Vegfa, Vegfb, Vim, Vkorc1, Wls, Wsb2, Xpo7, Ybx1, Ywhah, Zbtb7a, Zfand6
